Gene list: CPC013 HCC515 6H-BRD-K75418381-10.0
Species: Homo sapiens
Database: Enrichr library LINCS L1000 Chem Pert
Set type: genes differentially expressed after treatment with a drug or compound
Resource: https://clue.io/

Up-regulated or higher (40):
CLCNKB, MLLT11, ZNF783, ZNHIT2, AOAH, AURKA, ADAM28, ADAM23, ASAH1, AP2S1, C11orf71, CHRD, ARTN, AKT3, BABAM2, ERAP1, ANGPT2, IFNA2, ARID4A, ERG, CRYGB, CCL5, CCNH, ZSCAN12, PSMA7,
DCUN1D4, CALM1, ZNF79, ZNHIT6, DUSP1, CGGBP1, CRYGA, CRYGC, ARHGAP25, UBR7, CLPP, ISL1, CENPM, FMO2, PLEKHM1

Down-regulated or lower (54):
RNASEH2A, SLC30A10, CRTAP, DPT, C1orf56, HAVCR1, RFPL2, CALU, NUP88, COPS7B, DTNA, PIH1D1, PKLR, APMAP, CACNA1I, WASHC3, PPP1R14B, RREB1, CASP1, ANKRA2, SLC4A5, ID4, KCNA6, HLA-DRA, GPATCH1,
MECP2, TMEM230, GOLT1B, TCFL5, NR4A3, CDC14B, NQO1, ENPP1, ITCH, CDK7, NQO2, HNRNPA3, EDA, IGHMBP2, ARL4C, CXCR4, BNIP3, OR7C1, ACSF2, NENF, RETSAT, KLK13, ATP1B1, TAF4, BMP2,
SLC38A7, ID3, AP1S1, SPPL2B
